# EIF2AK1 knockdown 96h HA1E

Organism: Homo sapiens
Source: Enrichr library L1000 Kinase and GPCR Perturbations
Set type: genes differentially expressed after knockdown, knockout, mutation or overexpression of the named gene
Resource: https://clue.io/

Up-regulated or higher (300):
ACAN, ACBD3, ACR, ADAM18, ADAM5, ADCK2, ADCY8, ADPRH, AKAP6, AMH, ANKZF1, AOC2, ARFGAP1, ARFGEF2, ASCL3, ASIC4, ATG10, ATG4B, ATXN7L1, ATXN8OS, BAIAP2, BAP1, BMP10, BPY2, BTG4,
C22orf46P, CACNA1I, CACNB4, CAMK2A, CAMKV, CAPN10, CATSPERG, CBLB, CCDC28B, CCDC70, CCIN, CCKAR, CCL27, CD8B, CDH20, CDK5R1, CDKN2A-AS1, CEP250, CFAP46, CHRD, CHRNE, CLCN6, CLEC4E, CLK2, CNNM1,
CNNM2, CNOT9, CNTLN, COL11A2, CPVL, CRYAA, CRYBB2P1, CTIF, CUL3, CYP4A11, DENND6B, DGCR11, DISC1, DKFZP434A062, DLGAP2, DRP2, DUSP7, DYRK1A, EGOT, EIF2AK3, ELK1, EML3, ENTPD7, ENTREP3, ERBB3,
FANCA, FANCC, FASLG, FBXO41, FGF16, FNDC8, FOXM1, FOXN3-AS2, FOXRED2, FSCN3, FSTL4, G3BP2, GAB1, GABRB2, GABRQ, GAD2, GATA3, GBF1, GDF5, GDF9, GFPT1, GGA2, GJC2, GNPTAB, GOLGA8G,
GPR107, GPR12, GPR21, GPR75, GPR85, GPX5, GRIK3, GRIN1, GRIN2B, GRM4, GRTP1, GSN-AS1, GUCY2F, H2AX, HDLBP, HIVEP3, HNMT, HNRNPA1, HNRNPC, HRH3, HTR1E, HTR4, HTR6, IBSP, ID2,
IDI2-AS1, IGF2R, IKBKE, IL1RAPL2, IL23A, INE1, ING2, IQSEC1, KAZALD1, KCNJ4, KCNK1, KCNQ3, KHDRBS2, KIAA0087, KIR2DL1, KRT33A, KRT35, KRT38, KRT85, KRTAP5-9, LCT, LGALS13, LIMK1, LOC441601, LPL,
LRP5, LRTM1, LTF, MAP2K5, MAP2K6, MAP3K6, MASP2, MATN1, MED8, MELTF, MEPE, MIER2, MMP19, MMS19, MOSPD2, MPHOSPH10, MPPED1, MTSS2, MYO7A, NACA, NACA4P, NCAPH2, NECAB2, NFATC1, NFIX,
NMBR, NRP2, NUDT7, NUSAP1, NYX, ODAD2, OPRL1, OR10H3, OR10J1, OR2S2, OR3A3, OR5I1, OR6A2, OR7A17, P4HB, PAX1, PCBP1, PCDHGA1, PCK2, PDE11A, PDE6A, PDIA5, PDPK1, PDXK, PDZD7,
PGM3, PHLPP2, PHTF1, PIGB, PLCB2, PLEKHM2, PMFBP1, POFUT2, PPARG, PPIG, PPRC1, PRDM11, PRDM16, PRDM2, PRDM5, PRKACG, PRKCB, PRKCH, PRO2964, PTH1R, PTMS, PTPN6, RAI1, RCVRN, RERE,
RHBDL1, RHEB, RNPEPL1, RPL6, RPN1, RPS27A, RPS5, RSPH14, S100G, S1PR2, SAMD4A, SEC14L3, SEC24D, SELL, SERP1, SHANK1, SHOX, SIGLEC7, SIRPB1, SLC12A3, SLC14A2, SLC24A2, SLC35A2, SLC39A9, SLC4A5,
SLC5A2, SLC5A5, SLC68A1, SLCO1A2, SMCP, SNN, SP3P, ST7L, STIM1, SUV39H1, SYNE2, TAAR2, TAF7L, TAOK2, TAS2R4, TBC1D29P, TBC1D30, TBCD, TEX13A, THAP11, THRA, TIMELESS, TMEM115, TMEM214, TMEM39A,
TNK2, TNMD, TRAPPC9, TRPM3, TSPAN9, TSSK2, TUB, TULP2, UBQLN3, ULK4, USO1, USP2, USP21, USP29, WDTC1, WNT10B, WNT6, ZCCHC14, ZIC4, ZNF282, ZNF385D, ZNF507, ZNF556, ZNF821, ZZEF1

Down-regulated or lower (300):
AANAT, ABHD8, ABT1, ACADS, ACOXL, ACTR10, ADGB, AGBL3, ALOXE3, ANKMY1, ANKRD36BP2, ANP32CP, AOC4P, AP4E1, APC, ARK2N, ATF7, ATP2B3, ATP6V0A2, ATXN3, BBS7, BLZF1, BMP8A, BPESC1, BTC,
BTNL3, BTRC, C8B, C8orf44, C9orf40, CAMSAP1, CBL, CBX8, CCT8L2, CDK13, CDKN2D, CHAT, CHIC2, CHRNA10, CHRNB4, CLCN1, CLPX, CMKLR2, COL19A1, CPSF4, CRYGC, CSNK1A1, CYCS, CYP2D6, DAZL,
DCAF13, DGKE, DLGAP1, DNAJB5, DOT1L, DPP3, DRICH1, DSTYK, EIF1, EIF5, EIF5A2, ELL, ELP6, EPB41L4A-DT, ESRRA, EXO5, EXOC6B, EXOSC1, EXTL3, F2RL3, FBXO38, FBXO4, FCN2, FETUB, FLJ13224,
FLJ21369, FOXD2, FZD3, GABARAPL3, GABPA, GCM2, GDNF, GEMIN7, GLE1, GLRA3, GNL3LP1, GPATCH4, GPR45, GRIK1, GRM7, GSC2, H2AC15, H2BC3, H3C8, H4C1, H4C13, H4C2, H4C4, HDAC6, HERC4,
HEXA-AS1, HFE, HINFP, HLA-DRB4, HMHB1, HNRNPA3P1, HOXA3, HOXD3, HSF2, IGHG1, IGLV6-57, IGSF9B, IL1A, IL5RA, IL9, INKA2, INSRR, INTS15, INVS, IRGQ, JAK3, JUN, KCNA4, KDM4D, KIF18A,
KIF24, KIF25-AS1, KIT, KMT2A, KNL1, KRT83, LINC00328, LINC01558, LMTK2, LMX1B, LOC100130741, LOC100508797, LRAT, MAGEB1, MAGEB3, MAP7D3, MAU2, MBL1P, MCPH1, ME2, MED25, MLLT10, MOS, MROH9, MSH3,
MTCL2, MTMR10, MTNAP1, MYEF2, MYH15, MYO7B, N4BP2L2-IT2, NAA35, NEUROG1, NOX3, NPHP1, NRG2, NSUN5P2, NTN3, NUP88, OCLM, OR7E24, OTUD7B, P2RX3, PAX3, PBOV1, PCDH11Y, PCDHA2, PCDHA9, PCDHB11,
PCDHB12, PCDHB13, PCDHB17P, PCDHB6, PCNX1, PDE6C, PEX16, PGGT1B, PHC3, PIK3C3, PIK3R4, PKD2L2, PLAAT2, PMS2P2, POLR1F, POLR3F, POLR3G, POP4, POU3F3, PPARA, PPEF2, PPIAL4A, PRIM2, PRKG2, PROP1,
PSMD5, PSMD9, PTPN1, PYGO1, QSER1, R3HCC1L, RARS2, RBBP9, RBM22, RBMS2, RFX3, RIC8B, RNASEH2B, RNASEL, RNF14, RNLS, RPLP0, RPS18, RRAGB, SBSPON, SCN7A, SEC22A, SETDB1, SGCD, SH2D3A,
SIRT4, SLC15A1, SLC18A3, SLC19A4P, SLC4A10, SLC4A7, SLC5A7, SNX29P2, SP2, STAM, STEEP1, STK38, STMN3, STRN, SUV39H2, TAF11, TAT, TBX19, TEDAR, TEX12, TEX28, THOC5, TIMP1, TLL2, TLX2,
TMEM156, TNFSF11, TNIP3, TNXB, TONSL, TOR1A, TPSD1, TPT1, TRBC2, TRGV5, TSG101, TUBB6, USH2A, USP49, USP53, VCPIP1, VPS11, WDHD1, WDR55, XRCC4, YTHDC2, ZBED4, ZBTB33, ZBTB39, ZBTB7C,
ZCCHC4, ZFR, ZKSCAN8, ZNF133, ZNF155, ZNF174, ZNF225, ZNF234, ZNF3, ZNF343, ZNF345, ZNF355P, ZNF362, ZNF391, ZNF442, ZNF471, ZNF480, ZNF484, ZNF549, ZNF550, ZNF639, ZNF79, ZNF80, ZNF81, ZSCAN12
